Organism: Homo sapiens
Source: Enrichr library LINCS L1000 Chem Pert
Set type: genes differentially expressed after treatment with a drug or compound
Resource: https://clue.io/

Up-regulated or higher (73):
PCK2 FTH1 IFRD1 LGALS3 STAM ASNS VDAC1 TSC22D3 PLEKHM1 ATF3 HMGCS1 PSAP IER5 SLC38A1 NPC1 BLVRB CHI3L1 NFKB2 DDIT3 NIBAN1 NEAT1 COBL RUBCNL AHNAK2 EAPP
CHAC1 TRIB3 ATF4 CTH NAMPT NUPR1 FOLR1 GARS1 SLC1A4 ASS1 PPP1R15A GPNMB CELF2 CRABP2 DPP4 PTER PSAT1 EGR1 HSPA6 ZFP36 SARS1 SPTSSA ODC1 SLC39A8 MYO1D
AXIN1 HERPUD1 TRA2A RIOK3 UGT2B17 INSIG1 MXI1 CBS HTATIP2 PYCR1 HSPA1A HMOX1 SLC7A11 SQSTM1 NINJ2 XBP1 GLS GRB10 WARS1 CEMIP STC2 PRUNE2 CD55

Down-regulated or lower (54):
- SFN (stratifin)
- TNS3 (tensin 3)
- TSPAN13 (tetraspanin 13)
- DPYSL3 (dihydropyrimidinase like 3)
- RARRES1 (retinoic acid receptor responder 1)
- THAP11 (THAP domain containing 11)
- SPARC (secreted protein acidic and cysteine rich)
- CSGALNACT1 (chondroitin sulfate N-acetylgalactosaminyltransferase 1)
- NR2F2 (nuclear receptor subfamily 2 group F member 2)
- WWTR1 (WW domain containing transcription regulator 1)
- TPM2 (tropomyosin 2)
- ENC1 (ectodermal-neural cortex 1)
- PRSS23 (serine protease 23)
- IFI16 (interferon gamma inducible protein 16)
- LIMA1 (LIM domain and actin binding 1)
- PLOD2 (procollagen-lysine,2-oxoglutarate 5-dioxygenase 2)
- ERBB3 (erb-b2 receptor tyrosine kinase 3)
- TLR4 (toll like receptor 4)
- KRT6A (keratin 6A)
- CTSC (cathepsin C)
- NFIB (nuclear factor I B)
- AMIGO2 (adhesion molecule with Ig like domain 2)
- DKK3 (dickkopf Wnt signaling pathway inhibitor 3)
- FKBP11 (FKBP prolyl isomerase 11)
- SFRP1 (secreted frizzled related protein 1)
- AKAP7 (A-kinase anchoring protein 7)
- TACSTD2 (tumor associated calcium signal transducer 2)
- MXRA7 (matrix remodeling associated 7)
- ADD3 (adducin 3)
- LGALS3BP (galectin 3 binding protein)
- ALDH1A3 (aldehyde dehydrogenase 1 family member A3)
- COL4A2 (collagen type IV alpha 2 chain)
- ACP6 (acid phosphatase 6, lysophosphatidic)
- CXCL1 (C-X-C motif chemokine ligand 1)
- LAMB1 (laminin subunit beta 1)
- MARCKSL1 (MARCKS like 1)
- NID1 (nidogen 1)
- CD81 (CD81 molecule)
- LAMA4 (laminin subunit alpha 4)
- ALDH1A1 (aldehyde dehydrogenase 1 family member A1)
- MGP (matrix Gla protein)
- AKAP12 (A-kinase anchoring protein 12)
- IGFBP5 (insulin like growth factor binding protein 5)
- KCTD12 (potassium channel tetramerization domain containing 12)
- TBX3 (T-box transcription factor 3)
- PTHLH (parathyroid hormone like hormone)
- TMEM100 (transmembrane protein 100)
- FAM3C (FAM3 metabolism regulating signaling molecule C)
- GOLM1 (golgi membrane protein 1)
- C7 (complement C7)
- BCHE (butyrylcholinesterase)
- TGM2 (transglutaminase 2)
- KRT18 (keratin 18)
- PLAT (plasminogen activator, tissue type)

Set: LJP005 A375 24H-neratinib-3.33
